CPC006 HA1E 6H-bml-259-80.0
Homo sapiens, Enrichr library LINCS L1000 Chem Pert

Set type: genes differentially expressed after treatment with a drug or compound
Resource: https://clue.io/

Up-regulated or higher (93):
- SLC25A46 (solute carrier family 25 member 46)
- ITSN1 (intersectin 1)
- FHL2 (four and a half LIM domains 2)
- MOG (myelin oligodendrocyte glycoprotein)
- PDCD1LG2 (programmed cell death 1 ligand 2)
- JUN (Jun proto-oncogene, AP-1 transcription factor subunit)
- ZWINT (ZW10 interacting kinetochore protein)
- BCL2L10 (BCL2 like 10)
- C3orf18 (chromosome 3 open reading frame 18)
- NR3C1 (nuclear receptor subfamily 3 group C member 1)
- BRD3OS (BRD3 opposite strand)
- ITCH (itchy E3 ubiquitin protein ligase)
- PROM1 (prominin 1)
- KRT5 (keratin 5)
- CLCN6 (Cl-/H+ antiporter 6)
- IL12A (interleukin 12A)
- LARP1 (La ribonucleoprotein 1, translational regulator)
- ATP2A3 (ATPase sarcoplasmic/endoplasmic reticulum Ca2+ transporting 3)
- ZWILCH (zwilch kinetochore protein)
- ICAM2 (intercellular adhesion molecule 2)
- PDIA6 (protein disulfide isomerase family A member 6)
- ITGA7 (integrin subunit alpha 7)
- PCLAF (PCNA clamp associated factor)
- ZXDB (zinc finger X-linked duplicated B)
- NOX1 (NADPH oxidase 1)
- FGFR3 (fibroblast growth factor receptor 3)
- BCL6 (BCL6 transcription repressor)
- APOA1 (apolipoprotein A1)
- HNRNPA3 (heterogeneous nuclear ribonucleoprotein A3)
- DDX28 (DEAD-box helicase 28)
- AGER (advanced glycosylation end-product specific receptor)
- ALDH3A2 (aldehyde dehydrogenase 3 family member A2)
- RAD51C (RAD51 paralog C)
- APOE (apolipoprotein E)
- HCG4B (HLA complex group 4B)
- TOX4 (TOX high mobility group box family member 4)
- IDH3B (isocitrate dehydrogenase (NAD(+)) 3 non-catalytic subunit beta)
- YIF1B (Yip1 interacting factor homolog B, membrane trafficking protein)
- ABHD6 (abhydrolase domain containing 6, acylglycerol lipase)
- APOBEC3A (apolipoprotein B mRNA editing enzyme catalytic subunit 3A)
- BNIP3L (BCL2 interacting protein 3 like)
- KCNH4 (potassium voltage-gated channel subfamily H member 4)
- ATP6V0C (ATPase H+ transporting V0 subunit c)
- CYP1A2 (cytochrome P450 family 1 subfamily A member 2)
- ETF1 (eukaryotic translation termination factor 1)
- CDH9 (cadherin 9)
- PAX4 (paired box 4)
- PTMA (prothymosin alpha)
- P2RY13 (purinergic receptor P2Y13)
- RALBP1 (ralA binding protein 1)
- SH3BP5 (SH3 domain binding protein 5)
- NR0B2 (nuclear receptor subfamily 0 group B member 2)
- ITGB4 (integrin subunit beta 4)
- CCND3 (cyclin D3)
- ALG8 (ALG8 alpha-1,3-glucosyltransferase)
- CCR1 (C-C motif chemokine receptor 1)
- PRKX (protein kinase cAMP-dependent X-linked catalytic subunit)
- NR0B1 (nuclear receptor subfamily 0 group B member 1)
- WASHC3 (WASH complex subunit 3)
- TFPI (tissue factor pathway inhibitor)
- ZNF329 (zinc finger protein 329)
- EED (embryonic ectoderm development)
- RTN3 (reticulon 3)
- RHPN1-AS1 (RHPN1 antisense RNA 1)
- ZKSCAN4 (zinc finger with KRAB and SCAN domains 4)
- KMO (kynurenine 3-monooxygenase)
- ACAD8 (acyl-CoA dehydrogenase family member 8)
- ATP2B4 (ATPase plasma membrane Ca2+ transporting 4)
- NAXD (NAD(P)HX dehydratase)
- ZXDC (ZXD family zinc finger C)
- APOOL (apolipoprotein O like)
- FZR1 (fizzy and cell division cycle 20 related 1)
- MTCL2 (microtubule crosslinking factor 2)
- DDX31 (DEAD-box helicase 31)
- SMIM7 (small integral membrane protein 7)
- IFT81 (intraflagellar transport 81)
- NR3C2 (nuclear receptor subfamily 3 group C member 2)
- PRPF18 (pre-mRNA processing factor 18)
- OGDH (oxoglutarate dehydrogenase)
- TBC1D1 (TBC1 domain family member 1)
- HUS1 (HUS1 checkpoint clamp component)
- KRIT1 (KRIT1 ankyrin repeat containing)
- GNL1 (G protein nucleolar 1)
- NRXN2 (neurexin 2)
- CDK16 (cyclin dependent kinase 16)
- IDS (iduronate 2-sulfatase)
- RLBP1 (retinaldehyde binding protein 1)
- IGFBP2 (insulin like growth factor binding protein 2)
- SYNRG (synergin gamma)
- PPAN (peter pan homolog)
- CLIP1 (CAP-Gly domain containing linker protein 1)
- KIR3DL1 (killer cell immunoglobulin like receptor, three Ig domains and long cytoplasmic tail 1)
- HUNK (hormonally up-regulated Neu-associated kinase)

Down-regulated or lower (129):
- ABR (ABR activator of RhoGEF and GTPase)
- ADAM11 (ADAM metallopeptidase domain 11)
- AGK (acylglycerol kinase)
- AHNAK (AHNAK nucleoprotein)
- AICDA (activation induced cytidine deaminase)
- AKT3 (AKT serine/threonine kinase 3)
- ALDH2 (aldehyde dehydrogenase 2 family member)
- AMELX (amelogenin X-linked)
- ANK3 (ankyrin 3)
- ANKRD27 (ankyrin repeat domain 27)
- APPBP2 (amyloid beta precursor protein binding protein 2)
- ARHGAP25 (Rho GTPase activating protein 25)
- ARHGAP26 (Rho GTPase activating protein 26)
- ARHGDIA (Rho GDP dissociation inhibitor alpha)
- ARHGEF40 (Rho guanine nucleotide exchange factor 40)
- ARPP19 (cAMP regulated phosphoprotein 19)
- ARSL (arylsulfatase L)
- ASB1 (ankyrin repeat and SOCS box containing 1)
- ATF7IP (activating transcription factor 7 interacting protein)
- ATP2C1 (ATPase secretory pathway Ca2+ transporting 1)
- ATP5PD (ATP synthase peripheral stalk subunit d)
- AZGP1P1 (AZGP1 pseudogene 1)
- BABAM2 (BRISC and BRCA1 A complex member 2)
- BBS4 (Bardet-Biedl syndrome 4)
- BCAT2 (branched chain amino acid transaminase 2)
- BCR (BCR activator of RhoGEF and GTPase)
- BECN1 (beclin 1)
- BGN (biglycan)
- BNC2 (basonuclin zinc finger protein 2)
- C3 (complement C3)
- CA14 (carbonic anhydrase 14)
- CAMK2B (calcium/calmodulin dependent protein kinase II beta)
- CAPN1 (calpain 1)
- CAPZA2 (capping actin protein of muscle Z-line subunit alpha 2)
- CARMIL1 (capping protein regulator and myosin 1 linker 1)
- CCHCR1 (coiled-coil alpha-helical rod protein 1)
- CD28 (CD28 molecule)
- CD84 (CD84 molecule)
- CDC14A (cell division cycle 14A)
- CDC20 (cell division cycle 20)
- CDC40 (cell division cycle 40)
- CDH18 (cadherin 18)
- CENPM (centromere protein M)
- CFLAR (CASP8 and FADD like apoptosis regulator)
- CHIC2 (cysteine rich hydrophobic domain 2)
- CHM (CHM Rab escort protein)
- CKS2 (CDC28 protein kinase regulatory subunit 2)
- CLEC16A (C-type lectin domain containing 16A)
- CLXN (calaxin)
- CNDP2 (carnosine dipeptidase 2)
- COA1 (cytochrome c oxidase assembly factor 1)
- COCH (cochlin)
- COL4A6 (collagen type IV alpha 6 chain)
- COPZ2 (coat protein complex I subunit zeta 2)
- CPSF1 (cleavage and polyadenylation specific factor 1)
- CREB1 (cAMP responsive element binding protein 1)
- CRNN (cornulin)
- CUL4A (cullin 4A)
- CXCR1 (C-X-C motif chemokine receptor 1)
- CYP4B1 (cytochrome P450 family 4 subfamily B member 1)
- DAXX (death domain associated protein)
- DDR2 (discoidin domain receptor tyrosine kinase 2)
- DEGS1 (delta 4-desaturase, sphingolipid 1)
- DENR (density regulated re-initiation and release factor)
- DICER1 (dicer 1, ribonuclease III)
- DLAT (dihydrolipoamide S-acetyltransferase)
- DMAC2L (distal membrane arm assembly component 2 like)
- DNAAF2 (dynein axonemal assembly factor 2)
- DNAJC8 (DnaJ heat shock protein family (Hsp40) member C8)
- DNASE1L1 (deoxyribonuclease 1 like 1)
- DNM3 (dynamin 3)
- DOCK6 (dedicator of cytokinesis 6)
- DR1 (down-regulator of transcription 1)
- EDNRB (endothelin receptor type B)
- EPS8L1 (EPS8 signaling adaptor L1)
- EXOG (exo/endonuclease G)
- FFAR2 (free fatty acid receptor 2)
- FGL2 (fibrinogen like 2)
- FOXO4 (forkhead box O4)
- FPR3 (formyl peptide receptor 3)
- FUBP1 (far upstream element binding protein 1)
- GCAT (glycine C-acetyltransferase)
- GET1 (guided entry of tail-anchored proteins factor 1)
- GLP2R (glucagon like peptide 2 receptor)
- GPATCH3 (G-patch domain containing 3)
- GTF2E2 (general transcription factor IIE subunit 2)
- GULP1 (GULP PTB domain containing engulfment adaptor 1)
- H2BC8 (H2B clustered histone 8)
- HEBP1 (heme binding protein 1)
- HEG1 (heart development protein with EGF like domains 1)
- HEMK1 (HemK methyltransferase 1, mitochondrial release factors N(5)-glutamine)
- HESX1 (HESX homeobox 1)
- HGF (hepatocyte growth factor)
- HK1 (hexokinase 1)
- HOMER2 (homer scaffold protein 2)
- IL1B (interleukin 1 beta)
- IPO13 (importin 13)
- ITGB5 (integrin subunit beta 5)
- KXD1 (KxDL motif containing 1)
- LYRM1 (LYR motif containing 1)
- MELK (maternal embryonic leucine zipper kinase)
- NENF (neudesin neurotrophic factor)
- NUSAP1 (nucleolar and spindle associated protein 1)
- OGT (O-linked N-acetylglucosamine (GlcNAc) transferase)
- OSGIN1 (oxidative stress induced growth inhibitor 1)
- PCM1 (pericentriolar material 1)
- PHKG2 (phosphorylase kinase catalytic subunit gamma 2)
- PLA2G15 (phospholipase A2 group XV)
- PPARG (peroxisome proliferator activated receptor gamma)
- PPCDC (phosphopantothenoylcysteine decarboxylase)
- PPIB (peptidylprolyl isomerase B)
- PPIC (peptidylprolyl isomerase C)
- PPID (peptidylprolyl isomerase D)
- PPIG (peptidylprolyl isomerase G)
- PPP1R17 (protein phosphatase 1 regulatory subunit 17)
- PRDX6 (peroxiredoxin 6)
- PRUNE1 (prune exopolyphosphatase 1)
- PSME2 (proteasome activator subunit 2)
- RFC2 (replication factor C subunit 2)
- RGS10 (regulator of G protein signaling 10)
- RNPS1 (RNA binding protein with serine rich domain 1)
- RPN1 (ribophorin I)
- SIGLEC7 (sialic acid binding Ig like lectin 7)
- SLC19A4P (solute carrier family 19 member 4, pseudogene)
- STAT5B (signal transducer and activator of transcription 5B)
- THAP12 (THAP domain containing 12)
- TWF2 (twinfilin actin binding protein 2)
- USP6NL (USP6 N-terminal like)
- XPNPEP3 (X-prolyl aminopeptidase 3)
